Gene set: CPC006 PC3 24H-BRD-K92317137-10.0
Species: Homo sapiens
Database: Enrichr library LINCS L1000 Chem Pert
Set type: genes differentially expressed after treatment with a drug or compound
Resource: https://clue.io/

Up-regulated or higher (266):
CDC25B, KCNJ3, JMJD7, CACFD1, CILP, CEP68, B3GALT4, IDH2, CYP4F11, DBH, NAXD, ASCL1, PPIL2, AP3S2, GMNN, HTR5A, TLCD3A, ELAVL1, CDK2, AKR1C2, ITGAV, CCL17, C1QA, JPT2, RENBP,
ETV2, CDH3, DNTTIP2, RAP1GAP, GALE, FBLN1, MIA2, ZC3H7B, CLU, CAPRIN1, ARHGAP28, CBFA2T2, NSMAF, GHR, DARS1, ESD, AK2, CASP6, GNAT1, ZNF512B, MS4A12, ARMC1, NOSIP, ERGIC3, ILK,
LAMA2, CEP72, CUL9, PTK2B, ACACA, MPIG6B, MARCHF6, SEC63, HHLA1, CALM3, FAIM, GOLGA1, KIR2DS5, TBXA2R, ATF4, GAS2, CBX3, CACNA1F, CAPZA2, ZNF148, TRAPPC3, PTGES, PLS1, SGF29, LAP3,
TGFB2, IFT122, AKR1B1, EIF3M, ANO10, TAF4, CLEC4M, AKT1, GCLC, TAF1A, DNAJA2, DCAF10, CCDC6, NFATC3, CHRDL1, KIF1C, HNRNPM, C19orf53, ACAP1, CEP76, CBLL1, AVP, KCNN1, MCM3, AGBL5,
EPS8L1, PRC1, H4C4, CLEC11A, FBXL12, PDGFRA, REEP4, DYNLT1, NPEPL1, DR1, HLTF, KIF2C, NOTCH1, ATP5F1D, AP1S1, ENSA, BIRC2, CYB5B, ISYNA1, DNAI2, LMF2, CTTN, DAP, FBL, IKBKE,
CRY2, KANSL1L, CACNG5, BCAN, CCDC106, DHRS2, ARHGAP22, DLGAP4, ESR1, GPR22, GABRB3, AASS, MAIP1, PKP3, DCAF6, ABCA4, AP3D1, ASXL2, LOXL1, RAD50, CD300A, MIR9-1HG, ABL1, ANXA11, CDHR1,
ITGB3BP, ARHGAP19, ASMTL, APMAP, C1QB, TCERG1, CXCL10, GABRA6, CDH15, BRAP, TANK, SIRT3, FLJ42627, ATP6V1E1, C2orf68, APOBEC3G, CA12, WIPF2, APOE, CDKN2D, PLCE1, ACVR1, RHOV, ADH5, CTRL,
NKAPD1, ACTG1, CLSTN3, CCDC59, CLCN7, ANP32A, UGCG, JUN, ASRGL1, TCP11L1, ADCY2, ERG, CACYBP, FOXRED2, STIMATE, GET1, HIGD2A, CCR9, PCCB, PCLAF, EMC8, GPR107, EML4, ANK1, APC2,
APOO, COPZ2, BAP1, CLN3, CYP2R1, C5, TBC1D9B, ERAL1, HNF4G, RNMT, CHRNA9, BTD, DUSP22, CACNG4, NRL, HNRNPAB, CETN1, TAFAZZIN, CCDC144A, TAF1D, HEMK1, TPI1, ARL8B, CCL25, ATP11A,
CEP85, EP400, AMT, HAGH, DNAH3, STUM, UBE2C, EDN2, PTPRC, GAPDH, C11orf71, NVL, GRN, COL4A3, NPHP4, DCAF11, CPD, ASIC2, ACAA2, PAX4, EIF1B, SLC5A6, IKBKB, PTN, CCND1,
GTF2H3, ERLIN1, CCL19, EEF1A2, GMFB, SCCPDH, BBX, CIZ1, ACOX3, HIGD1B, ASAP1, GATA1, GBE1, APOOL, UGT8, CLTA

Down-regulated or lower (165):
ABCA2 ABCA3 ABHD17A ACOT7 ADGRB3 AKTIP ALMS1 ALPK1 ANAPC5 ANKRD27 AP2B1 ARHGDIB ARHGEF40 ARMC8 ASB1 ASF1A ATF1 ATP5MJ ATP7A AURKA BAD BAHCC1 BHLHE40 BLOC1S1 BMP1
BTN3A1 C2CD2 CABIN1 CALM1 CAMLG CAPNS1 CAPRIN1 CASP10 CCDC33 CCDC40 CCNC CD164 CD24 CD47 CD84 CD86 CDC42 CDK16 CDKL5 CFAP69 CHIC2 CIC CIITA CNIH1 COMT
COPE COX7A2 COX7B CPSF7 CRELD1 CRTAP CST1 DAXX DICER1 DOCK6 DPP6 DPY19L2P2 DPYS DTNA EID1 EIF4G1 ELAVL1 EMP1 ENOPH1 EPRS1 ERP44 EXOSC2 EXOSC4 FOXA2 FOXG1
FPGT FXR2 GABRQ GAR1 GFI1B GFRA2 GGA1 GIPC1 GNAS GNB1 GOLPH3 GPATCH3 GPR161 GPR25 GRK3 GSAP HEXA HIF1AN HNRNPD HNRNPH3 HROB HSPG2 IKBKB IPO13 ITGB5
ITM2B KCND3 KCNK15 KCNK5 KDSR KIAA0509 KIF18B KYAT3 LAMC3 LHCGR LINC00652 LSR MAPKAPK3 MAPRE2 MRPL19 NAV2 NCK2 NPAS2 NPC1 NR0B1 NR0B2 NRAS NRCAM NRXN2 NUP133
OCEL1 OGFOD3 OPLAH OR7A5 OXCT1 PAICS PCM1 PFKL PGGT1B PGRMC1 PHC1 PIP PIP4K2A PLA2G4A PPIA PPP2R5D PRKACA PRUNE1 PSME1 PSME2 RPA3 RPN1 SEC61A2 SNTB2 SYNRG
TACC2 TAOK2 TMEM242 TRAPPC6A TRIM2 TVP23B UQCRC2 ZDHHC6 ZNF783 ZNF787 ZNF79 ZNHIT2 ZNHIT3 ZNHIT6 ZXDC
